Gene set: CPC006 THP1 6H-BRD-K64642496-40.0
Species: Homo sapiens
Database: Enrichr library LINCS L1000 Chem Pert
Set type: genes differentially expressed after treatment with a drug or compound
Resource: https://clue.io/

Up-regulated or higher (122):
DPM2, VAPB, HLA-DRA, TANC2, LOC100508797, TALDO1, CD3E, MARS1, PATJ, NPAS2, NRXN2, TAF6, CYP2W1, GRM5, ANKRD26, CYP2E1, AFF1, NEU2, IL6ST, PTPRO, ADCY2, DAPK1, TXNRD1, IFT74, CPD,
ANXA2P2, PRPF40A, DPT, NOX4, NOSIP, CYP1A2, ALDH4A1, TRPM3, HAB1, LOX, HCFC2, KAT8, CCL25, SLC25A13, FGF14, WFDC8, POU3F2, HUS1, JMJD7, GLRA3, ISYNA1, ABR, GYS1, IGF1R, PLCE1,
LSM14A, ATP6V0C, KIAA0509, CDC14B, CCND2, HACL2, ADH5, UBQLN2, CBLL1, ALDH6A1, IKZF1, AK2, IDUA, TAF4, SLC27A3, AP1S1, ARFGAP1, TSKU, ATXN1, FGFR4, DOCK2, TRIM13, MAB21L1, LAMP2, KLHL27,
ASRGL1, RNF19A, KHDRBS2, AAK1, NPAS1, CHRD, STX1A, COPZ2, APMAP, H2BC8, CDK13, DNTTIP2, HDC, ITGA4, ENPP1, ALG8, IDH2, CDH3, L1CAM, APEH, HUNK, ZBTB24, EIF4B, P2RY2, TCP11L1,
INO80B, C2CD5, ITM2B, CFH, CDHR1, PGAM1, IPPK, PLEKHH3, ITGA7, XPNPEP2, CEP76, FBXL12, CA14, BICRAL, NPHP4, ANXA2P1, ADCYAP1, KBTBD11, PLA2G2E, HK1, KLHL26, C5

Down-regulated or lower (60):
ABHD5 ADSS2 AHNAK ANO10 AP4E1 API5 APRT ARFRP1 ARHGAP15 ARL1 ASAP3 ATXN7L1 BANF1 BTC CACNB1 CASP2 CCND3 CD24 CD40 CD86 CD8A CDKN1B CDON CENPM CEP135
CEP97 CNNM3 CNOT4 CNPY2 COG7 CPNE6 CRY1 CYP1A1 DCAF7 DRAM1 DUSP4 DUSP7 EED ERAP1 ESS2 FCAR FKBP4 FN1 GALR3 GPATCH8 GPX7 HLA-B HSD17B12 ICAM3 LHX1
LYN MLN NOTCH1 PAPPA2 PTK2 RRP1B TIMM17B TSPAN6 TSR3 ZNF451
